Organism: Homo sapiens
Source: Enrichr library LINCS L1000 Chem Pert
Set type: genes differentially expressed after treatment with a drug or compound
Resource: https://clue.io/

Up-regulated or higher (101):
- ATP6V1E1 (ATPase H+ transporting V1 subunit E1)
- GFI1B (growth factor independent 1B transcriptional repressor)
- MELK (maternal embryonic leucine zipper kinase)
- PTPRC (protein tyrosine phosphatase receptor type C)
- ERLIN1 (ER lipid raft associated 1)
- CACNG5 (calcium voltage-gated channel auxiliary subunit gamma 5)
- AURKA (aurora kinase A)
- PXDC1 (PX domain containing 1)
- SLC5A6 (solute carrier family 5 member 6)
- DMWD (DM1 locus, WD repeat containing)
- C11orf71 (chromosome 11 open reading frame 71)
- UBE3B (ubiquitin protein ligase E3B)
- HEMK1 (HemK methyltransferase 1, mitochondrial release factors N(5)-glutamine)
- ENOPH1 (enolase-phosphatase 1)
- MAB21L1 (mab-21 like 1)
- NREP (neuronal regeneration related protein)
- EN1 (engrailed homeobox 1)
- CDC42 (cell division cycle 42)
- HNRNPA3 (heterogeneous nuclear ribonucleoprotein A3)
- SMYD3 (SET and MYND domain containing 3)
- GRID2 (glutamate ionotropic receptor delta type subunit 2)
- GAPDH (glyceraldehyde-3-phosphate dehydrogenase)
- ARHGAP35 (Rho GTPase activating protein 35)
- HSP90B1 (heat shock protein 90 beta family member 1)
- NR0B1 (nuclear receptor subfamily 0 group B member 1)
- ABCD3 (ATP binding cassette subfamily D member 3)
- USP7 (ubiquitin specific peptidase 7)
- ATG4B (autophagy related 4B cysteine peptidase)
- TLL2 (tolloid like 2)
- KRT31 (keratin 31)
- REG1CP (regenerating family member 1 gamma, pseudogene)
- FOXC2 (forkhead box C2)
- IL17RC (interleukin 17 receptor C)
- CDHR1 (cadherin related family member 1)
- CACNG4 (calcium voltage-gated channel auxiliary subunit gamma 4)
- APOE (apolipoprotein E)
- COPZ2 (coat protein complex I subunit zeta 2)
- ASIC2 (acid sensing ion channel subunit 2)
- OGG1 (8-oxoguanine DNA glycosylase)
- NALF1 (NALCN channel auxiliary factor 1)
- ADCYAP1 (adenylate cyclase activating polypeptide 1)
- AKR1B1 (aldo-keto reductase family 1 member B)
- SH3BP5 (SH3 domain binding protein 5)
- ACSBG1 (acyl-CoA synthetase bubblegum family member 1)
- HNRNPAB (heterogeneous nuclear ribonucleoprotein A/B)
- ST18 (ST18 C2H2C-type zinc finger transcription factor)
- TFDP1 (transcription factor Dp-1)
- NR0B2 (nuclear receptor subfamily 0 group B member 2)
- HSPH1 (heat shock protein family H (Hsp110) member 1)
- HFE (homeostatic iron regulator)
- SMG7-AS1 (SMG7 antisense RNA 1)
- PTPRJ (protein tyrosine phosphatase receptor type J)
- TADA3 (transcriptional adaptor 3)
- CYP51A1 (cytochrome P450 family 51 subfamily A member 1)
- HNF4G (hepatocyte nuclear factor 4 gamma)
- POLG2 (DNA polymerase gamma 2, accessory subunit)
- JUN (Jun proto-oncogene, AP-1 transcription factor subunit)
- CEP83 (centrosomal protein 83)
- ACSF2 (acyl-CoA synthetase family member 2)
- PPWD1 (peptidylprolyl isomerase domain and WD repeat containing 1)
- CD84 (CD84 molecule)
- C5 (complement C5)
- RAD51C (RAD51 paralog C)
- NUP160 (nucleoporin 160)
- IGHM (immunoglobulin heavy constant mu)
- ACOX1 (acyl-CoA oxidase 1)
- CPN2 (carboxypeptidase N subunit 2)
- APBA1 (amyloid beta precursor protein binding family A member 1)
- CEP72 (centrosomal protein 72)
- AP2S1 (adaptor related protein complex 2 subunit sigma 1)
- INVS (inversin)
- ABCA5 (ATP binding cassette subfamily A member 5)
- DICER1 (dicer 1, ribonuclease III)
- FNBP1 (formin binding protein 1)
- PPP2R2D (protein phosphatase 2 regulatory subunit Bdelta)
- RAB11B (RAB11B, member RAS oncogene family)
- FAM149B1 (family with sequence similarity 149 member B1)
- DYRK1B (dual specificity tyrosine phosphorylation regulated kinase 1B)
- G3BP1 (G3BP stress granule assembly factor 1)
- HOMER2 (homer scaffold protein 2)
- ARHGAP33 (Rho GTPase activating protein 33)
- FAM153A (family with sequence similarity 153 member A)
- FYN (FYN proto-oncogene, Src family tyrosine kinase)
- C1orf35 (chromosome 1 open reading frame 35)
- INSL4 (insulin like 4)
- ALDH3A2 (aldehyde dehydrogenase 3 family member A2)
- ADH5 (alcohol dehydrogenase 5 (class III), chi polypeptide)
- CCL25 (C-C motif chemokine ligand 25)
- PHGDH (phosphoglycerate dehydrogenase)
- TRIM13 (tripartite motif containing 13)
- DYRK2 (dual specificity tyrosine phosphorylation regulated kinase 2)
- PPARG (peroxisome proliferator activated receptor gamma)
- ZNF586 (zinc finger protein 586)
- BSPRY (B-box and SPRY domain containing)
- CDKN1B (cyclin dependent kinase inhibitor 1B)
- NEU2 (neuraminidase 2)
- DVL1 (dishevelled segment polarity protein 1)
- RNF34 (ring finger protein 34)
- GPC1 (glypican 1)
- EPHX2 (epoxide hydrolase 2)
- BHMT (betaine--homocysteine S-methyltransferase)

Down-regulated or lower (120):
- KAZN (kazrin, periplakin interacting protein)
- GNG5 (G protein subunit gamma 5)
- CHRNA5 (cholinergic receptor nicotinic alpha 5 subunit)
- PRY (PTPN13 like Y-linked)
- DIAPH1 (diaphanous related formin 1)
- AK4 (adenylate kinase 4)
- ACTB (actin beta)
- DRD1 (dopamine receptor D1)
- ARID3B (AT-rich interaction domain 3B)
- ZZEF1 (zinc finger ZZ-type and EF-hand domain containing 1)
- SKP1 (S-phase kinase associated protein 1)
- PSMB10 (proteasome 20S subunit beta 10)
- ZPBP (zona pellucida binding protein)
- COCH (cochlin)
- CHRNA4 (cholinergic receptor nicotinic alpha 4 subunit)
- APOC4 (apolipoprotein C4)
- ERG28 (ergosterol biosynthesis 28 homolog)
- ZSCAN16 (zinc finger and SCAN domain containing 16)
- FAM184A (family with sequence similarity 184 member A)
- ZSCAN12 (zinc finger and SCAN domain containing 12)
- CD6 (CD6 molecule)
- AKT1 (AKT serine/threonine kinase 1)
- BTF3 (basic transcription factor 3)
- ARPC3 (actin related protein 2/3 complex subunit 3)
- PAGR1 (PAXIP1 associated glutamate rich protein 1)
- OXA1L (OXA1L mitochondrial inner membrane insertase)
- IGF2BP2 (insulin like growth factor 2 mRNA binding protein 2)
- CCHCR1 (coiled-coil alpha-helical rod protein 1)
- ZNF839 (zinc finger protein 839)
- ZNHIT2 (zinc finger HIT-type containing 2)
- B4GALT3 (beta-1,4-galactosyltransferase 3)
- BMP1 (bone morphogenetic protein 1)
- GRM1 (glutamate metabotropic receptor 1)
- ACAA2 (acetyl-CoA acyltransferase 2)
- AOAH (acyloxyacyl hydrolase)
- NPR2 (natriuretic peptide receptor 2)
- ABHD5 (abhydrolase domain containing 5, lysophosphatidic acid acyltransferase)
- ANGPT2 (angiopoietin 2)
- CD33 (CD33 molecule)
- L1CAM (L1 cell adhesion molecule)
- GPRASP3 (G protein-coupled receptor associated sorting protein family member 3)
- LPAR2 (lysophosphatidic acid receptor 2)
- ALDH3B1 (aldehyde dehydrogenase 3 family member B1)
- CD209 (CD209 molecule)
- DSP (desmoplakin)
- ANK2 (ankyrin 2)
- CDK10 (cyclin dependent kinase 10)
- KIR2DS2 (killer cell immunoglobulin like receptor, two Ig domains and short cytoplasmic tail 2)
- RAB31 (RAB31, member RAS oncogene family)
- ITGBL1 (integrin subunit beta like 1)
- BIN3 (bridging integrator 3)
- CRB1 (crumbs cell polarity complex component 1)
- HOOK2 (hook microtubule tethering protein 2)
- CTNNA1 (catenin alpha 1)
- C1orf54 (chromosome 1 open reading frame 54)
- CDK19 (cyclin dependent kinase 19)
- HBB (hemoglobin subunit beta)
- NRIP3 (nuclear receptor interacting protein 3)
- C1QL1 (complement C1q like 1)
- HNRNPH2 (heterogeneous nuclear ribonucleoprotein H2)
- DYNC1LI2 (dynein cytoplasmic 1 light intermediate chain 2)
- CALY (calcyon neuron specific vesicular protein)
- FKBP4 (FKBP prolyl isomerase 4)
- IFNA14 (interferon alpha 14)
- BLMH (bleomycin hydrolase)
- ZYX (zyxin)
- EMC8 (ER membrane protein complex subunit 8)
- PPIB (peptidylprolyl isomerase B)
- CAPN9 (calpain 9)
- ARHGAP33 (Rho GTPase activating protein 33)
- IFT74 (intraflagellar transport 74)
- CHN2 (chimerin 2)
- NRF1 (nuclear respiratory factor 1)
- IQGAP1 (IQ motif containing GTPase activating protein 1)
- CCKAR (cholecystokinin A receptor)
- H2BC8 (H2B clustered histone 8)
- ASCL1 (achaete-scute family bHLH transcription factor 1)
- BCAR3 (BCAR3 adaptor protein, NSP family member)
- ASGR2 (asialoglycoprotein receptor 2)
- CCKBR (cholecystokinin B receptor)
- BTBD7 (BTB domain containing 7)
- CACNB1 (calcium voltage-gated channel auxiliary subunit beta 1)
- KHDRBS3 (KH RNA binding domain containing, signal transduction associated 3)
- CRBN (cereblon)
- STX4 (syntaxin 4)
- REEP4 (receptor accessory protein 4)
- HTRA2 (HtrA serine peptidase 2)
- GHITM (growth hormone inducible transmembrane protein)
- LHX1 (LIM homeobox 1)
- ARMH3 (armadillo like helical domain containing 3)
- FOXM1 (forkhead box M1)
- AICDA (activation induced cytidine deaminase)
- ZNF93 (zinc finger protein 93)
- ARID4B (AT-rich interaction domain 4B)
- ADCY9 (adenylate cyclase 9)
- GPATCH8 (G-patch domain containing 8)
- CASP2 (caspase 2)
- CREB1 (cAMP responsive element binding protein 1)
- DENR (density regulated re-initiation and release factor)
- CGREF1 (cell growth regulator with EF-hand domain 1)
- CACNB2 (calcium voltage-gated channel auxiliary subunit beta 2)
- ZRSR2 (zinc finger CCCH-type, RNA binding motif and serine/arginine rich 2)
- BCLAF1 (BCL2 associated transcription factor 1)
- KCTD12 (potassium channel tetramerization domain containing 12)
- CDKN2D (cyclin dependent kinase inhibitor 2D)
- KAT7 (lysine acetyltransferase 7)
- CDC25A (cell division cycle 25A)
- ATF4 (activating transcription factor 4)
- DBP (D-box binding PAR bZIP transcription factor)
- CH25H (cholesterol 25-hydroxylase)
- ZNF473 (zinc finger protein 473)
- ALG12 (ALG12 alpha-1,6-mannosyltransferase)
- ABI2 (abl interactor 2)
- ATXN7L1 (ataxin 7 like 1)
- ZNHIT6 (zinc finger HIT-type containing 6)
- NGRN (neugrin, neurite outgrowth associated)
- CD55 (CD55 molecule (Cromer blood group))
- NPRL2 (NPR2 like, GATOR1 complex subunit)
- GPR37 (G protein-coupled receptor 37)
- ZNF783 (zinc finger protein 783)

Gene list: CPC006 COV644 6H-b675700.cdx-0.04
